BRD-K84203638_4-[(1-methyl-2-oxo-1,2-dihydroquinolin-4-yl)oxy]-N-(4-methylpyridin-2-yl)butanamide_VCAP_6.0_h_10.0_um
Homo sapiens, Harmonizome dataset LINCS L1000 CMAP Signatures of Differentially Expressed Genes for Small Molecules

Set type: small molecule perturbation
Association: gene-small molecule associations by differential expression of gene following small molecule perturbation
Measurement: gene expression by L1000 assay

Increased expression (38):
1060P11.3 ATP1B1 CADM1 CALM1 CD9 CLIC4 CPB1 CYRIA DIDO1 EMP1 EPAS1 ETS2 EZR F11R FHL1 FXYD6 GEM H1-2 HSPA13 ID1 ID3 KLF10 KLF6 KLHL7 LRP2
NCAM1 PDE2A PECAM1 PELI1 PLAU PLPP3 PLVAP RAB11FIP1 SEPTIN2 SQLE TUBA1A TXNIP USP10

Decreased expression (92):
AMACR, IRS2, SPG11, TPM1, CDK19, VPS13B, ANKRD10, EIF2AK2, SETX, ARFIP2, SLC39A6, RXYLT1, CEMIP2, OAS2, SEMA3C, TAF10, NEK9, BAZ1A, SLC25A13, TASOR, SNX6, NSF, FASN, RABGAP1, SPATA20,
FXYD3, NISCH, TRIM16, VCAN, MRPS33, NMT1, SPDEF, ITPR2, ABCC5, MYO6, JADE2, FOLH1, ACACA, LEPR, MTA1, AKR1C2, TIMM9, NF1, GALNT10, ABCC3, LY6E, VWA8, NNMT, C2CD5, CACNA1D,
MYCBP2, PUS7, PLSCR3, ASCC3, MAP2K5, C2CD2, HOPX, MX2, RFX5, CANT1, ATR, DNAJC12, ASPM, PLA2G2A, UBE3C, ATRX, RALBP1, TRIM14, SLC7A11, COCH, VPS13C, MICOS10P1, NBR1, OAS3, CEMIP,
NUP62, GOLGA8A, BRCA1, PSD3, CADPS2, TOM1L1, LAMC1, ATP6V0E2, GALNT7, ACTA2, PDS5A, EHBP1, CA12, TLCD3A, MTDH, LIMCH1, COA3
